Organism: Homo sapiens
Source: Enrichr library LINCS L1000 Chem Pert
Set type: genes differentially expressed after treatment with a drug or compound
Resource: https://clue.io/

Up-regulated or higher (47):
ALDH6A1, APOL1, ARL6IP5, BTG2, CARMIL1, CCN1, CCN2, CCNG2, CEACAM6, CITED2, COCH, CP, DAB2, DYNLT3, EIF4B, ENGASE, GAS1, HSPB8, IGF1R, IGFBP7, LAT2, LXN, LY75, MINDY1, MPO,
NR2F2, PAK1, PHYH, PLPP1, PRSS23, RAB40B, RAB9A, RBM47, RPL37A, RPS4Y1, SELENOP, SERPINB2, SLC15A2, SLC19A2, SLC27A2, SLC2A10, SPATA20, SULT1C2, TFPI, TIMP3, TSPAN8, ZNF185

Down-regulated or lower (32):
PBK, KRT14, BEX3, DSCC1, APOC1, IGHD, MYBL1, TBC1D31, TRD, XIST, HERC5, MCM4, CDC6, MYO1B, S100A9, LAPTM4B, ME2, RCAN1, DSG2, PTPRZ1, STK10, BUB1, CXCL11, TENT4A, BNIP3,
EIF5A, CCNE2, SNX10, NXN, TRDV3, ATAD2, SMCO4

Set: LJP007 PC3 24H-GDC-0068-10
